Cell-essential genes in SUP-M2
Homo sapiens, BioGRID ORCS

To identify gene hits at an FDR < 0.05, ORCS estimated FDRs for the CERES Avana dataset using customized gold-standard positive and negative sets of genes. The custom positive set included genes essential in at least 90% of cell lines in both the CERES Avana dataset (PMID:29083409) and the 10 lines included in Bertomeu et al. (PMID:29038160). The custom negative set included genes essential in zero cell lines from one of the two datasets and in <=10% of the other dataset.

Cells: SUP-M2 (Anaplastic Large Cell Lymphoma Cell Line)
Setup: Timecourse, 21 Days
Phenotype: cell proliferation
Library: Avana (CRISPRn, knockout, Cas9)
Format: Pool, negative selection
Genes scored: 17670
Analysis: CERES
Hit criterion: Score.2 (FDR) < 0.05
Study: Meyers RM (2017), PMID 29083409

Hits (2186):
WEE1, POLR2L, RAN, SNRPD1, TBC1D3C, PSMB3, PSMA6, RPS11, PHF5A, SNRNP200, SS18L2, PSMA1, UTP4, CDC123, DBR1, LSM2, YRDC, NIP7, RPS20, BUB3, SF3A1, RPL12, WDR82, EIF2S1, LUC7L3,
PSMA3, DDX55, POLR3A, AIRIM, RPL18, TOP2A, FARSB, ZMAT2, COPB1, KPNB1, NCBP2, MAK16, SF1, TBC1D3H, PSMD14, TRMT112, TRNT1, SPC24, KIF11, TXNL4A, PUF60, SNRPF, SARS1, DDB1, SNW1,
VCP, MED11, ATP6V1B2, VPS25, RUVBL1, NFS1, GINS2, PRPF8, CHAF1B, RPA1, INTS11, YARS1, ANKLE2, ALG11, PSMA2, EXOSC8, RFC2, CDC23, MYC, CLNS1A, ARL2, DTYMK, CARS1, CCT3, KARS1,
SF3A2, PAFAH1B1, NEDD8, RPL23, ATP6V1F, PRELID1, POLR2D, SSRP1, RNGTT, BUD23, RPL7, ANAPC11, CDC20, PCBP2, RRM2, PSMD4, SNAPC1, SF3B3, U2AF1, UBTF, ALDOA, RSL24D1, CCT4, GPN1, RBM22,
TSR1, EIF3A, NUP43, PPWD1, SPOUT1, ATP6V0C, TINF2, SF3B4, SRSF2, DDX49, EEF2, CDC45, WDR77, AARS1, POLD3, SMU1, MCM5, PRPF19, RPL27, TRAPPC1, PLK1, POLR3H, TCP1, SF3B5, YJU2,
HNRNPK, METTL16, HAUS5, SNRPB, PSMD6, POLR2B, POLR1C, PSMA5, DHX8, MASTL, INTS9, RPS29, RAE1, RACK1, DHX37, SFPQ, FAU, GUK1, ACTL6A, RPL37, PDRG1, BUD31, XAB2, GINS1, COPS5,
POLR3B, RPS6, NEDD1, LRR1, NOP58, UTP15, POLR2J, NUDT21, TIMELESS, WDR43, RCC1, CDC27, TARS1, RFC3, NCAPG, PSMB4, CWC22, WBP11, CIAO1, POP5, CDC7, POLR2I, UBE2M, PWP2, PSMD7,
SYS1, RPL8, PRC1, CENPN, CIAO3, RPP21, DDX54, CDC16, PSMA7, POLE, RPS9, DNAJC17, ATP1A1, RPL9, TRRAP, RPS16, TBCB, POLE2, MMS19, PSMA4, EIF5, NACA, HSPA9, PELP1, DYNC1H1,
YARS2, NARS1, IMP4, ZNF830, CDK1, SBDS, AURKB, SNAPC3, KIF23, LSM8, MMS22L, TIMM10, DYNLRB1, RPS15A, COPA, ALG2, EIF3CL, WDR18, RPL14, DNAJC9, EIF3I, DPAGT1, PSMD13, NCAPD3, SRSF3,
NOC4L, RPL5, GGPS1, INTS3, MTREX, COPB2, PRIM1, MTBP, SNRPG, PDCD2, MAD2L2, TRAPPC3, RPS17, MED4, NRDE2, SOD1, URB1, MED8, ECD, CDK7, POLR3K, GAPDH, SNAPC5, POLR1A, PRPF38A,
ERH, SEC13, ETF1, PCNA, CDCA8, CLTC, LTO1, XRCC6, SEC61A1, SNRNP35, CTCF, WDR5, SMC2, NUP85, DDX47, PABPN1, DHDDS, PRPF31, DYNC1I2, ISCU, RPS8, BIRC5, ATP6V0B, CDAN1, POLR2E,
CRNKL1, SRP54, HNRNPH1, RUVBL2, DDX10, BRF2, DHX15, MCM2, ESPL1, FCF1, NCBP1, RACGAP1, RPL4, CDK9, LYRM4, XPO1, AFG2B, SMC3, RPS13, EIF4A1, DONSON, DNM2, TAMM41, MCM7, CLP1,
PPP2R1A, CCT2, SNRNP25, RNPC3, NOL9, TUBB, PABPC1, CHMP6, IARS1, CSE1L, SSU72, RRP12, SMC4, NDC80, PRPF38B, PAK1IP1, NAA15, GPN2, DDX56, POLR1E, RPS19, RABGGTA, ATP2A2, CIAO2B, MNAT1,
NOP56, NOP16, NUP93, LSM7, USP5, PSMG4, NOC3L, U2AF2, RTCB, NUP133, PMF1, PSMB2, TXN, THAP1, RPLP2, SF3B1, TUBGCP2, UBE2N, CPSF1, WDR75, GTPBP4, GTF2A2, NUF2, PPP1R8, PSMD1,
RPL19, MED30, ATP6V1A, CHEK1, COPS6, TAF1C, RBM17, ZPR1, NAA50, SYF2, CHMP5, PKM, PRPF6, MVK, CPSF2, WDR12, RPLP0, LSM4, OSGEP, RPA3, GTF2H4, POLR2A, CPSF4, SRBD1, ABCE1,
PCBP1, AP2S1, PSMD3, CHMP2A, PRELID3B, ERCC2, TUT1, RPL7A, TRIAP1, SRSF11, CDC5L, CKAP5, SNRPD3, RRM1, RBM8A, TONSL, PFDN2, SUPT6H, INCENP, GTF2B, RABGGTB, UTP20, PKMYT1, POLR1B, TRAPPC4,
RPAP1, PMPCB, SNRPD2, ELL, NOP10, RBM25, MIS18BP1, PHB1, ANAPC2, HEATR1, MFAP1, TANGO6, ARCN1, WNK1, TFRC, POLR2C, CAPZB, ELOB, SNRPC, SASS6, WDR74, SNUPN, RPL18A, NCAPH2, FNTB,
KRI1, TOMM22, AHCY, RPL10A, PAM16, GTF2E1, SNRPA1, CENPK, RPN1, ACTR6, RPL11, ESF1, POLR2K, EFTUD2, ANAPC4, TBL3, EEF1A1, POLR3F, DUT, RMP64, MIS18A, YKT6, RPL31, SLU7, ECT2,
NMD3, RPAIN, HNRNPC, SEH1L, AURKA, TAF6, NELFB, KAT8, COPZ1, SRP72, ADSL, EIF1AD, BUB1B, PPA1, SNAPC2, CDIPT, NIFK, DHX33, MARS1, ZMAT5, SRSF7, FBL, TTC27, SBNO1, NVL,
FEN1, RPL27A, DARS1, LSM3, COPS3, ORC6, PSMC3, QARS1, UBL5, HYOU1, POLD1, RPS24, RPL38, TUBG1, RNMT, RPE, CCT8, METTL14, EXOSC2, MCL1, LONP1, EIF5A, HAUS1, PGD, CFAP298,
EIF2B2, RPL24, CENATAC, SAE1, PRMT1, RAD21, NOL10, CDC6, NOP2, DTL, NDOR1, RAD9A, CHERP, GEMIN5, CENPW, SNU13, SUPV3L1, PGS1, COPS4, PPP4C, NUS1, SUPT16H, TMED7, GINS4, ROMO1,
AFG3L2, SLC7A6OS, DAD1, UBA2, RPS28, KIN, RPL32, HAUS6, WDR55, ZC3H18, GPN3, ZBTB11, EIF2B3, ANAPC1, HDAC3, IPO11, TMA16, CTR9, NXF1, RCL1, CSTF1, RFC5, PHB2, COPE, INTS4,
RPL26, SAP30BP, ZNHIT2, RSL1D1, SF3B2, CHD4, ZNF492, PES1, SEPHS2, SMG1, RPL37A, UQCRC2, CINP, CMTR1, SMG6, NSF, MRPL33, RBM19, TNPO3, WDR7, DCTN5, VARS1, AP2M1, CDC40, EIF3E,
UFD1, EIF3D, RANGAP1, DDX41, RBM48, HSPE1, TOE1, PPIL1, SNRNP70, AQP7, HARS1, RPP40, MRPL21, DHODH, SENP6, TBCD, VPS13D, MARS2, SRSF1, UTP3, RPF2, SYMPK, LTV1, MDN1, GINS3,
CIAPIN1, PSMG2, RBM14, CHMP3, DSN1, HNRNPU, PFN1, CFL1, ISY1, DCTN6, SNRNP27, PPP2CA, EEF1G, ARMC7, RIC1, FOXD4, PSMC2, NRF1, UBA3, PI4KA, GSPT1, POLR2G, TUBGCP4, THOC7, LETM1,
CDT1, ELP3, RAD51, PPP1R10, H2BC11, RAD51D, ACTR10, GMPPB, XRN2, TSEN54, NMT1, PRMT5, EXOSC6, TICAM2, CCNH, TIMCC, BANF1, BMS1, SCFD1, TARDBP, GMPS, GEMIN6, PSMC5, RPL3, PDCD11,
GTF2E2, BCLAF1, NLE1, CTNNBL1, RPL13, BRIX1, LSM5, ZCRB1, PPAN, SPC25, PLK4, ELP6, WDR1, GTF3A, POLR1H, RPS3, TIMM13, SDE2, SRRM1, ATP6V1G1, SDHB, SON, PMPCA, RPS15, DDX51,
CNOT3, MTOR, IPO13, COPG1, SRP14, TOMM40, WDR3, PPIL2, RAD17, DMAP1, ELAC2, PELO, METTL3, AHCTF1, RBM39, MCM4, CENPA, CEP192, RPS3A, UROD, NSA2, PSMB7, UBE2I, GNL2, WDHD1,
RPL23A, TPI1, TUBGCP5, NAT10, PAXBP1, PNKP, EIF4E, COG3, RRS1, GRWD1, MRPS12, EXOSC4, RPL17, TBCA, MED17, UPF2, DNAJC11, ACTR1A, NAPG, VPS18, GPS1, SHQ1, GRB2, KRR1, DPH3,
RTF2, MPHOSPH10, SUPT5H, RTTN, INTS5, SUGP1, PTPN11, GRPEL1, CYCS, BYSL, INTS1, CTPS1, SAP18, CSNK2B, USP37, SEM1, ESS2, SRFBP1, XRCC5, MRPS23, PCF11, SMARCB1, CPSF3, PTPN1, LAMTOR3,
TOP3A, BORA, PRPF4, PPIL4, EXOSC10, USP7, TARS2, HSCB, TICRR, TRAIP, TTK, UQCRH, CFAP20, CHAF1A, H2BC13, MAT2A, OIP5, PSMC1, FMC1-LUC7L2, EIF2B1, MAD2L1, SETD1A, EIF3B, STRAP, PFDN6,
EXOSC5, CDC73, EWSR1, PLA2G10, SNRPE, EIF3M, RPP14, POLR3E, POLA2, CAD, SRSF10, TXNL4B, RPS23, ILF3, NOL6, PSMB1, TPR, PCID2, RPSA, DHPS, COQ4, MRPL39, VPS41, RRN3, NAE1,
VHL, NAA25, FDXR, NAPA, DHFR, SLC39A7, URI1, DDX23, KANSL3, NPLOC4, SMNDC1, NUP54, RPS25, MCM6, SART1, ATP6V1E1, ORC3, TPX2, PSMC6, LSM6, TRAPPC11, CSTF3, WARS1, INTS14, TRPM7,
NUTF2, UBE2D3, AQR, NOP14, CTDP1, EXOSC7, PSMD11, EIF3G, USPL1, H2AX, PIK3C3, NOB1, TAF5, RPL35, SMG5, LARS1, SNRPB2, ILF2, CCDC86, RAB6A, SFSWAP, RPS14, COPS8, WDR73, YJU2B,
DDX42, COX7C, RPL36, ALG1, MRGBP, UPF1, COX17, CUL1, TUBGCP3, AFG2A, YY1, DDX21, NCAPG2, RPS18, SUPT4H1, COASY, DNAAF10, EIF3H, SUMO2, USP36, MYH9, VMA12, SGF29, PPP6C, CCT5,
ELP1, NDUFS5, CRCP, SACM1L, CNOT1, ATP6V1H, RPS27A, KTI12, SF3A3, MCM3AP, DDOST, HAUS4, OR4F4, PAF1, CHCHD4, KNTC1, ZNF574, SARNP, RBBP6, TTF2, MIS12, SART3, CRLS1, TAF2, MRPL43,
RPP30, EBNA1BP2, MRPS16, EIF2B4, ELP5, PTPN23, TRMT5, C9orf78, MTPAP, RPAP2, EIF6, THOC5, IMP3, MAGOH, MRPS24, SGO1, NDUFAB1, RFK, PSMD2, NUBP2, PDAP1, XPO5, WDR33, NUP62, U2SURP,
PPAT, RPA2, GARS1, JAZF1, ACIN1, PREB, RPN2, POLR2F, MED6, SNIP1, HAUS3, TRAPPC5, PTPA, TOPBP1, CCNA2, TAF7, CCNK, PLRG1, RBM28, RPS12, RPL15, MRPL4, TOMM20, HINFP, PRPF40A,
GOSR2, DDX11, MRPS21, NCAPH, HNRNPM, NUP107, DDX39B, DR1, RTEL1, C19orf53, DCLRE1B, CYC1, PWP1, EP400, ZNHIT6, NUP214, TOP1, POLR1F, RPTOR, PGAM1, ATP6V1C1, CACTIN, ST20-MTHFS, LSG1, TRAPPC8,
SNRNP40, OTOP1, UMPS, PPP1R2, FARSA, MED18, VPS28, PNPT1, MRPS5, RPS5, ANAPC13, PRPF3, NOTCH2NLA, ANKRD20A2P, TFIP11, NSMCE1, XRCC2, ORC1, PSMG1, ANAPC15, VMA22, SKIC8, SDHAF2, RPF1, QRSL1,
GCN1, IK, CHMP4B, INTS15, DIS3, DDX5, ADRM1, MRPS11, TIPIN, SPDYE1, SAMM50, RPL6, PTPMT1, USP8, VPS51, MYBL2, TRA2B, TAF10, RBBP4, RARS2, TXNRD1, NRBP1, MED22, VPS33A, MRPL15,
HSPA5, EIF4A3, DDX18, STX5, CFDP1, NUCLEOLIN, TGS1, UBR4, POLR2H, CMPK1, SNF8, UQCRB, ZRANB2, CCDC59, RPS27, PNN, ZW10, MED7, PYROXD1, POLR3C, XRCC3, UTP11, NDUFS1, NUBP1, PSMB6,
UTP23, POT1, ORC4, BRD4, MAU2, MRTO4, COX5B, TTC4, TTI2, MEPCE, H3C15, POLD2, SMC6, NOL12, SIN3A, PPP2R3C, SMN2, CDK11A, TEN1, SEPSECS, ZNF253, YEATS4, TPT1, MYBBP1A, SDHC,
SDHD, RPRD1B, POP1, MRPL49, RNF8, FIP1L1, TDP2, CCND3, CDC42, BUD13, ATIC, MOCS3, GGTLC2, CPOX, NHP2, HSPD1, RPL34, TPRKB, CEP43, ADAT3, RPL30, MFN2, BOP1, PPIE, COX5A,
PRKRIP1, TERF2, EXOSC3, ZC3H8, CDC37, DHX9, VIRMA, SDHA, ANAPC5, TMEM258, CRIPT, GFPT1, DOHH, RBBP8, CHORDC1, RFT1, PAICS, DIMT1, IMPDH2, ATP6V1D, SRSF6, NUP88, CDCA5, KAT5, CCNB1,
NUP205, SF3B6, SPCS3, MRPS18B, EXOSC1, GNB1L, SURF6, SRP68, TEX10, RGPD6, GART, CPSF6, TIMM9, KNL1, CEBPZ, DDX6, RPL7L1, GEMIN4, EARS2, ALG1L1P, DDX27, NPAT, ZNHIT1, CENPH, ZNG1E,
MRPL57, MCM3, SARS2, INTS13, ACTR8, TBCC, MRPL10, H2BC4, POLRMT, HJURP, TMX2, FTSJ3, ALG14, UQCRFS1, USP1, TTI1, THOC1, IARS2, PSME1, SRCAP, RTRAF, IPPK, BRCA2, DYNLL1, FAM32A,
RPIA, RIOK1, GTF2F2, IPO7, UBAP1, NELFCD, DDX24, SMARCE1, UTP18, GET3, MED26, ATR, FPGS, THOC3, RPS7, MRPS9, PTBP1, TUBE1, INTS8, MRPL55, NUP160, ZNHIT3, LSM11, SEC61G, GPI,
DNAJA3, RPLP1, DCTN2, HNRNPL, AGAP6, UBA6, WDR24, TSG101, NCAPD2, PPCDC, AAMP, IFITM3, TIMM44, USF2, RARS1, ISCA2, SLC4A7, FAM86B1, PTCD3, TAF1A, ARFRP1, KDM8, EIF1, MRPL16, DDX59,
MYB, PPP1CB, CWF19L2, COA7, ZWINT, RUMY2, TWNK, USP39, FNTA, DCTN3, BRAT1, RPAP3, HMGCS1, MRPL20, API5, EMC3, MDM2, POLE3, METAP2, NMNAT1, EPRS1, NOP53, PARS2, RMI1, SOS1,
PSMC4, ORC5, NDUFB6, BRF1, VARS2, PTMA, MRPL14, NPEPPS, DNM1L, NSMCE3, ZNF676, UBE2L3, NOL8, EEFSEC, PHF12, SDAD1, HLA-C, RNPS1, TAF8, MRPL38, IRF4, BANP, GLRX5, UQCRC1, CUL2,
TUBD1, ATP1B3, RRP15, MRPL34, NPM1, EEF1B2, COPS2, PDSS1, NFYB, MDM4, BRD2, ADAT2, RBMXL1, NOL7, OR11H1, MCMBP, NAA20, HEMK2, MRPL12, TAF1B, GFM1, RRP1, RPS2, GTF3C5, ICE1,
MRPL53, PSMD12, GTF2H3, ACLY, MRPL45, EIF4G2, VMP1, NDUFA8, NELFA, RBAK-RBAKDN, UTP6, NOP9, UBIAD1, GNL3, YEATS2, MZT1, SRRT, YAE1, INTS7, ARIH1, SPRTN, KRABD5, POP4, RPL36AL, IFITM2,
NOM1, GTF3C4, ZNF468, PHAX, CDIN1, INTS6, CEP135, RAD1, CHTF8, GTF3C6, AATF, DICER1, WDR48, MRPS14, JMJD6, SREK1, ATP5MF, MVD, CSNK1A1, HGS, EIF4G1, ING3, ZBTB35, TFAM, CCDC174,
EMC7, DCTN4, H2BC15, GTF2A1, POLR1G, WDR70, GABPA, URM1, NOC2L, URB2, FARS2, CLPB, THG1L, SLC7A5, WDR83, TIMM29, ATG9A, TKT, PPY, DHX16, RPL28, PDCD6IP, CD2BP2, UPF3A, CENPT,
ISG20L2, IPO9, C1D, ZNF559, CCT6A, HAX1, TUBB8, CR1L, BARD1, LENG8, FXN, PRORP, DNLZ, LCE1C, NFYC, NUP98, ATP5F1E, IDH3A, GABPB1, KHSRP, H2AZ1, SPDL1, STAT3, POTEG, TAF13,
RPS21, HMGB1, RBBP5, GTF2H2C, SNAP23, YME1L1, POP7, FAM25G, PSMG3, PDCD7, MRPS7, DCPS, CNN2, MRPL3, EIF4B, ELP2, HIRA, HAUS8, SLC7A1, BUB1, GAK, TNNT2, COX15, MRPS34, YTHDF2,
NFRKB, GTF2H1, REV3L, LINC03124, ABCF1, ERCC3, PPP1R11, MRPS6, NDUFA2, TSEN2, HTRA2, GEMIN7, NUP35, TADA1, COQ5, MRPS22, MRE11, CHMP7, NDUFB4, BDP1, SKA3, RIOK2, TFB2M, AKIRIN2, MED9,
PALB2, MTCH2, RBM18, PSMB5, STAG1, TSLIG3B, MARCHF5, PPIH, RAD51C, RFC4, TERF1, WDR46, HUS1, GALP, RCC1L, HARS2, ACTR2, NBPF3, MIOS, COQ7, COX6C, METTL17, BCS1L, RRP7A, PFAS,
MRPS27, TEDC1, CCAR1, STIL, EMC1, MBTPS1, ZNG1B, GTF3C1, YBX1, ZNF207, PSTK, NDUFB10, INO80B, CAND1, EIF2B5, JUNB, STT3B, POLR3D, FNBP4, MRPL18, PIAS4, NUDC, PRDM10, PYM1, RBM42,
GOLGA6L6, NDC1, NCOA4, ISCA1, BAP1, RPL41, GPX4, NDUFS2, KANSL2, TSPYL5, MCM10, KIF14, OLFML3, CRIPTO, KRTAP4-2, RNF168, CNIH4, DDX46, COG2, TP53RK, CEP85, ELOC, SLC3A2, KLC2, MDC1,
UBE2Z, E4F1, DNAJC8, PPRC1, HSD17B12, H2BC6, PSMF1, CHTOP, UCHL5, TMEM127, SKP1, MTX2, SNRPA, CIP2A, TUBA1C, TTC1, COA5, NDUFA11, CHKA, MRPL27, NDUFS3, VEZT, ZFC3H1, GSDMA, DRAP1,
NKAPD1, ADSS2, RRAGC, NDUFA6, OR7A17, SPATA31A6, SRRM2, TCOF1, CHMP1A, LRPPRC, OR1D2, HSPA14, BSG, TSLIG1, DLST, COG8, PNO1, STON1-GTF2A1L, HYPK, MTRNR2L1, TIMM23, MRPL41, FDPS, DENR, ARPC3,
HEATR3, NDUFA10, DDX20, SSBP1, ZBTB17, LSM10, STX18, MRPL54, LRRC37A3, SOD2, DCTN1, NAF1, BCAS2, GSTT2B, DAP3, SPCS2, MGAT1, DIDO1, RSRC2, NDUFB9, NGDN, CENPE, ZNF217, RANBP1, MOG,
CBLL1, NDUFAF3, DLD, DRG1, WTAP, FAF2, NPIPA1, VPS16, PDPK1, GLS, OPA1, RAB7A, VPS72, KANSL1, STN1, UBR5, CEP131, MED28, MTRNR2L8, INS, EXOSC9, H2BC14, GOLGA8K, SPTLC1, MRPL28,
MRPS26, TAF1D, PIK3R4, METAP1, RNF4, 729574, SET, UNC45A, NOPCHAP1, TEDC2, EMC4, SPRR2G, TACC3, EP300, GET1, CHCHD1, PPP1R7, SSB, NDUFC2, NSRP1, ERAL1, CFLAR, MT2A, ENO1, KCMF1,
RFFL, RB1CC1, FABP5, RBM4, VPS35, AASDHPPT, SCD, CYS1, FANCM, DDX28, LAMTOR1, MRPL32, FUBP1, GBF1, MED29, DBF4, GJA3, EXOC5, INTS12, PHF23, PPP2R2A, ANKRD49, ZNF816-ZNF321P, ZC3HC1, PSMD8,
EXOC7, FECH, POLQ, TSFM, SCAP, H2BC21, COQ2, ARMC5, STAT5A, FH, SRPRB, SLC35G6, NANOG, ELOF1, ZNG1C, TMEM41B, HAMP, SUGT1, CS, BCL2L1, CADM4, MRPS10, FBXO5, INTS10, CUL3,
MRPL22, UNC50, EFL1, AK6, RTF1, TSEN34, DDX1, OR1E2, ATRIP, ALYREF, BRCA1, EIF3F, UTP25, TRMT6, GLE1, AGAP5, EAF1, NDUFB3, SAP130, KIF18A, AARS2, MYO1H, BLTP2, SCAF4, LIG1,
LDLR, PEDS1-UBE2V1, BNIP1, INO80, RPL35A, UBA52, OR4A47, PPARGC1B, CLASRP, FRG2, PMM2, ITPA, TRMT61A, LIAS, DPY19L2, TBC1D3B, NELFE, HMGCR, KLHL11, ZWILCH, TEFM, SRP9, HMBS, CNOT9, PFDN1,
MRPL35, LAMTOR4, PDE4DIP, TM7SF2, ATMIN, SEC61B, PRUNE1, CWC25, POU5F1B, MCRS1, BRD8, DPH1, NME6, SUDS3, COX11, CCP110, NSL1, NDUFS8, GFER, PALM2AKAP2, SMC5, FAM133B, RNF40, PTPN2, TRIM49C,
FBXO42, TFDP1, VPS29, FIS1, SINHCAF, EIF2S2, STIMATE-MUSTN1, NOS1AP, LIG3, KRTAP5-7, ZNF407, RPP38, DOLPP1, CEP68, GAB2, MED21, SLC35B1, PTCD1, NDUFB8, ACTR5, CTU2, ZC3H11A, CENPC, RHOA, COG4,
XRCC1, SLC9B1, FBXO28, H3C13, SLC25A3, H2AC8, SBNO2, ZNF679, CIT, MRPS2, PEF1, SERBP1, CEP152, MRPL9, DDX52, MIMS1, RRAGA, UBXN4, ZNF236, SMG7, TUBA1B, SNAPC4, DNMT1, EIF3J, SRP19,
GRSF1, WDR25, TRMT10C, DHFR2, NAMPT, CEP55, ATP5F1D, XPOT, SEC16A, ARGLU1, MRPL17, NUCB1, THAP11, COA6, GOLGA6L1, MTHFD1, C1QBP, OR4K1, MTG2, KRT10, SDC1, USP17L5, UBE2J2, OR4N2, KPNA6,
NPM3, BHLHA15, CTC1, GADD45GIP1, PDCD5, RNASEH2C, OR4S1, RNASEH2A, KATNB1, LENG1, RPS19BP1, PRPF18, TMEM167A, ARGFX, CEP97, TIMM22, KRTAP5-9, OGDH, FBLIM1, DPPA5, EMC6, ATP5PB, COX10, NUFIP1, CEP57,
ZNF273, RHOQ, GCLC, ICE2, EXOC4, KRTAP9-4, EEF2KMT, NPIPA5, ATXN7L3, VPS37C, GOLGA6A, OSTC, TMEM97, RPL29, WBP1L, ALAS1, ZDHHC17, PRCC, LARS2, SRPRA, KRT17, NSMCE4A, LRRC37B, RPUSD4, LIPT1,
RANBP2, DPH6, SETDB1, TUBGCP6, GOLGA8M, CPAP, DHX35, KEAP1, MSL1, CLK2, MRPL50, MRPS35, TBCE, ATP5F1C, OSBP, GNPNAT1, C19orf67, OR4E2, COX19, FSAF1, FCHO1, TADA3, DNAJA1, NDUFB7, RRP9,
KRT8, CIRSR, HAPSTR1, POTEC, HOXD13, SNRNP48, CTAGE9, MED10, MRPS25, SLC20A1, ATF4, OR5K2, CAP1, STRN, KMT5A, TUBA4A, SPDYE2, SLC25A26, SRF, TMSB10, DSCR4, WDR59, RARRES2, ANKS6, ANKRD36,
PRRC2A, UBC, VPS52, GTF2I, ECT2L, IPO5, XRN1, FAM219A, RPL13A, DAXX, ZFP69B, PPIA, PCYT1A, PRODH, DGCR8, TLN1, SLC35C1, TAF6L, PRR5-ARHGAP8, KRTCAP2, NSUN4, FOXD4L6, RPL26L1, UQCRQ, GTF3C3,
CACNB3, LTB4R2, MRPL40, PCDH1, DUSP22, NDUFAF8, PTAR1, NOLC1, ACO2, EIF3L, ERCC4, PPP4R2, TRIP6, WBP4, DDX19A, NPIPB5, MED1, NARS2, GLMN, SRRD, DHX36, FAAP24, H2AC12, CCNL1, MRPL30,
PDCD6, POU3F3, NPB, FANCC, PCNT, ZSCAN20, RBIS, CFD, VPS39, MED19, PNISR, ERVW-1, PSAT1, PDCL, USE1, SEC63, ZBTB7A, SLC25A1, OR4C16, PMVK, NBAS, ASPM, MSTO1, HAUS2, MED27,
LCMT1, ANAPC10, RGP1, CDK4, PGM3, NHLRC2, NOL11, ZNF284, MRPL36, MKRN1, CENPS, NUCKS1, MAPRE1, BET1, ZCCHC9, WDR83OS, SRRM4, TIAL1, CAMLG, H2BC3, PPME1, SLC1A5, POLG2, CENPP, FKBP3,
RINT1, GPATCH1, PAXIP1, NDUFA9, COG1, ADAR, CCT7, ABRAXAS1, HMGN2, CENPL, ANKRD52, DNAJB12, ANKRD11, NUMA1, PRR22, CDRT15P3, AP4S1, BATF3, TVP23C, ABHD17A, KDSR, ZBTB39, DPH2, MRPL13, STARD7,
ZNF335, YPEL5, WBP1, ZNF512B, KIF20A, MRPL19, PCDHA4, YTHDC1, OR4M2, MRPL44, NDUFAF7, MLST8, DGCR6L, H2AC20, MST1, AVPR1B, PCDHGA7, NUMBL, OR51I2, BRIP1, MRPL2, THAP12, ZNF317, KRTDAP, SFR1,
ARMC6, ATP5MGL, CCDC6, ARID3C, ACTR1B, LSM12, PPA2, UFM1, ACTL7B, IGFBP7, WHAMM, SLC16A5, IL12RB2, LTBP3, ATP6V0D1, CDC26, YJEFN3, ABCB10, PALM, GEMIN2, C16orf86, ZNF687, MRPS18C, SULT1E1, SLC7A8,
LEO1, H3C1, SCRT1, FOXK1, DAZAP1, TXNDC17, TWF1, DMKN, RBM5, UBE3D, CCDC12, RNASEH2B, OR8A1, DOLK, FRG2C, TMEM82, FAM162B, MTA2, SYT5, HMGA1, NDUFA13, IBA57, MRPS28, PPP1CA, SLC71A1,
PSMD9, EXOC3, FANCA, LCE2A, NASP, ASH2L, CD5, PDSS2, CYP2A13, CSDE1, EPN3, NDUFB2, AURKAIP1, MRPS18A, RIF1, NSMCE2, ZNF699, GLRX3, IYD, ALAD, MIGA2, ZNF24, DNTTIP2, ACACA, STXBP1,
DPF2, EDC4, TEAD3, NUDCD3, DPY30, SMARCA4, MEN1, C19orf25, LIN52, MRPS31, WDR26
